Organism: Homo sapiens
Source: Enrichr library RNAseq Automatic GEO Signatures Human
Set type: genes differentially expressed between conditions of a GEO RNA-seq study

Up-regulated or higher (250):
AC007318.5, AC012066.1, AC026248.1, AC074019.2, AC107982.4, AC241377.1, ACOXL, ACVR2B, ADAM19, ADORA2A, AGGF1P1, ALKBH2, ALYREF, AMDHD2, ANKRD20A19P, ANKRD36B, APELA, ARGFXP1, ARIH2, ATOH8, ATP6V1F, ATRIP, ATXN3, B2M, BATF,
BTN2A2, BUD23, C17orf78, C19orf12, CAMKMT, CCDC107, CCDC71, CCDC86, CCL20, CD99P1, CDH6, CDKL5, CDKN1C, CGN, CHEK2, CHST3, CLCF1, CNIH2, CNKSR3, CNN2, COL12A1, COL6A2, COX20P1, CRLF2, CRMP1,
CSPG4P10, CTD-2179L22.1, DDX11L9, DDX51, DENND2A, DHRS7B, DOLK, DOLPP1, DPF2, DSTNP1, DUXAP7, EDN1, EEF1A1P15, EFR3B, EGFL8, EIF1AY, ENAH, FANCD2OS, FBN1, FBXO10, FJX1, FLT3LG, FNDC3A, FSCN1, FTH1P2,
GADD45A, GEMIN7, GPR82, H2AC14, H2BC12L, H2BP2, H3C10, H3C13, HNRNPKP4, HOGA1, ICAM2, IFI6, IL18BP, IL23A, IL27RA, IL7R, IRF2, ITGB2, JAG1, KCNC4, KCNK12, KCNMB1, KLF15, KLF4, KLHL21,
LRP1B, LRRC37A7P, LRRC8B, LRRC8C, MAF1, MAK, MAP3K5, MEFV, MICAL3, MKNK1, MPP4, MT-ND1, MT-ND2, MT1E, MTAP, MTRNR2L6, MTURN, MYCBPAP, NAGA, NAPA, NAPRT, NDST2, NFE2L3, NOCT, NPFFR1,
NRROS, OAF, OR10A5, OR7E2P, OVCA2, PAK1IP1, PAPLN, PARD6A, PCDH1, PELI1, PGA3, PGF, PITPNM3, PKIB, PKIG, PLA2G4C, PLCG2, PLCL2, PMF1-BGLAP, POLR1G, POLR3D, POLR3H, PPAN, PPP1R15A, PRSS12,
PRSS3, PTGER4, PUS1, PYGM, RBM24, RD3, RFX4, RHEBL1, RNASEK, RNF222, RP1-121G13.3, RP11-134E15.2, RP11-270F18.2, RP11-286N22.8, RP11-302B13.5, RP11-45M22.4, RP11-570L14.1, RP11-570P14.1, RP11-864I4.1, RP11-96O20.4, RP3-461F17.3, RP5-961K14.2, RPL12P8, RPL13AP5, RPL21,
RPL37, RPL39, RPL7P1, RPL9, RPS25, RPS27A, RPS5, RPS6KL1, RRAD, RUMY2, SAP18, SCG3, SDK1, SERBP1P5, SETP14, SIDT1, SIL1, SLC25A19, SLC25A25, SLC39A1, SLC39A7, SLC44A4, SLC9B1, SLC9C1, SNRNP27,
SPATA2P1, SPDYE10, SPON1, ST8SIA4, STAT5A, STX11, TATDN3, TCF23, TGFB3, TIMM13, TINAGL1, TLCD3B, TLE1, TMC7, TMEM11, TMEM167A, TMEM208, TMEM265, TNFRSF12A, TNFRSF9, TOMM40, TPRA1, TRAF1, TRAPPC3, TRIM29,
TRMT44, TSC22D2, TSEN2, TSPAN2, TSR2, TTPA, ULK4P2, UTP23, WNT10B, WWC1, XXBAC-B562F10.11, YIPF2, YJU2B, YRDC, ZBTB32, ZBTB47, ZC3H11D, ZC3H12D, ZDHHC8BP, ZDHHC9, ZNF382, ZNF444, ZNF496, ZNF586, ZNG1F

Down-regulated or lower (250):
SIPA1L1 SORCS2 SH3PXD2A EIF1AX DPY19L4 SLC20A1 CYP51A1 LANCL1 BZW1P2 MYH15 SLC2A12 RPSAP48 CMTM6 BNIP3L RP11-958N24.1 ACBD5 APPL1 MBP SLC39A10 ASNS VEGFA BPNT2 DSG2 PLXNA1 RCOR1
ENPP1 STK17B TMEM135 ZNF460 NCEH1 GNB4 MXI1 PPP1CB HSD17B4 NT5E PANK3 H6PD GNG12 RNF4 CUL5 HLCS PTPRU DAND5 DDIT4 BCAT1 RPL23AP74 TMEM107 AMIGO2 CLCN3 DENND6A
ERRFI1 EIF1AXP1 PAFAH1B2 RP11-574K11.31 IRF2BP2 OLFML2A RPS6KA6 PTBP3 GULP1 GBP1P1 KRCC1 RP11-572P18.1 MEX3C LAPTM5 RADX HSDL2 RP11-512M8.5 SGMS2 SPP1 TGFBI CAPS2 TOP2B SIK1 SEPTIN10 C1QTNF3-AMACR
TGFA CPEB4 RBMS1 PTPN14 ATF2 OSBPL8 SH2B3 APH1B EPB41L5 MIA2 LPAR4 IL13RA1 SPRY4 RP5-1022E24.6 METTL9 RP11-295K3.1 KRR1 FN1 SLC41A2 ENC1 ARL15 HMGCS1 SYNJ2 TGM2 BTBD8
H3P4 RP11-321N4.5 CRB1 LDHA AGGF1P2 ZCCHC24 EFCAB13 HLTF SLC2A1 ZBTB20 TNFRSF21 MINDY1 DNAJB4 TGFBR1 NCAM2 HSPE1-MOB4 SCD SNX7 DNAJB14 SLCO4A1 GALNT12 DENND11 COL6A3 SLC71A2 ZBTB38
ANKRD7 SIX4 ATP10D ADAM28 CPNE3 CH17-264B6.4 RASA1 BUB1B-PAK6 RP4-635E18.9 CALD1 ATP6V1A NOX5 CTB-63M22.1 GGT6 HS2ST1 TMEM170A EFEMP1 REEP3 PRKD3 CDC50A FHIP2A LIPA BTC FSCN3 MBNL2
BMPR2 RP11-529K1.3 MACIR MICAL2 BIRC2 TRIM2 RDH11 BCAR3 MYADM IDI1 FDFT1 GATD3 ACSF2 BCHE FBXL17 AFF4 DNMBP FAM3C CBX5 GPD2 ZMAT1 SLC37A2 EEF1A1P5 GPX3 NNMT
MTPN HMGA1 XTBD1 OGFRL1 IRF2BPL CHKB-CPT1B B3GALNT1 GUSBP5 ABCA1 IDH1 AP1S2 RAB12 G3BP1 MNS1 BHLHE40 FLNC ANOS1 TRIP13 SPTBN5 BCL3 DLC1 MSMO1 XXBAC-BCX105D18.9 FAM199X DARS2
CCDC183 FADS2 STC1 ACVR1 TBC1D19 BZW1 PTPRE HYCC2 BLMH LRGUK PPARA AL513122.1 CPD LTBP1 STS CFAP97 GCNT1 ANKIB1 VMP1 PATJ NDUFC2-KCTD14 PRKACB ZNF292 WNK3 RP11-73M18.2
HAUS4 RP11-762I7.5 CAPN2 DEK CHM GALNT10 ARHGAP19 ACOT7 SLC30A1 TMTC3 SNRNP40 ITFG1 ARHGAP42P5 ZMIZ1 GSKIP PCMTD1 MSH5-SAPCD1 RP11-574F21.3 RP11-848G14.5 RP11-686D22.10 FPR1 FASN LPIN1 SPRED1 GBE1

Gene list: Rna Sequencing Sisnrnp40 Breast GSE78527 1
Study: GSE78527
